# CPC006 PC3 24H-arp 101-10.0

Organism: Homo sapiens
Source: Enrichr library LINCS L1000 Chem Pert
Set type: genes differentially expressed after treatment with a drug or compound
Resource: https://clue.io/

Up-regulated or higher (231):
AAMDC, AASS, ABCC6, ABR, ACAN, ACAP1, ACOX3, ACP1, ACSF2, ACTG1, ACTN2, ADCY2, ADCYAP1, ADH1B, ADH5, AK2, AKAP13, AKR1B1, AKR1C2, ALDH1L1, ALDH3A2, AMDHD2, ANGPTL2, ANKRD12, ANP32A,
AP3D1, APEH, APOE, AQP1, ARHGAP12, ARHGEF3, ARID1A, ARID4B, ARID5A, ASMT, ASRGL1, ATP11A, ATP1A1, AURKB, AZGP1P1, BAP1, BCKDK, BCL10, BCL2L14, BCR, BEX4, C11ORF48, C2CD5, C5, CA14,
CACNA1D, CALU, CAMKK2, CAPN10, CARMIL1, CAV1, CAV2, CBLL1, CCDC86, CCL25, CCND1, CCNG2, CD81, CDH3, CDHR1, CDKN3, CEBPD, CENPI, CEP104, CEP76, CETN1, CFH, CHCHD7, CHMP4A, CHRNA9,
CLCC1, CLEC4A, CLN3, CNTN1, COBL, COL1A1, COL8A2, COPS7A, COQ8B, COX16, CPA4, CPD, CPED1, CRCP, CREB1, CROCC, CRTC1, CRTC3, CRY2, CRYGB, CRYGC, CSF2, CSTF1, CT62, CTBP1,
CXCL10, CYBB, CYP2R1, CYP2W1, DCAF10, DCTD, DLGAP4, DNAH9, DNAI2, DNAJC16, DNMT3L, DPM2, DRD2, DSE, DTWD1, DYNC2LI1, DYNLT1, EDA, EDEM3, EFCAB11, EI24, EIF1AX, EIF3M, ELAVL1, EMC7,
EMX1, ENTREP3, EP300, EPAS1, EPM2A, EPN2, EPOR, ERLIN1, ESR1, ETV2, EXOSC8, EZH1, FAM53C, FBXL12, FBXL6, FOSL2, FOXRED2, FSCN1, FTSJ1, GABRA3, GAPDH, GDI2, GLRA3, GNL3L, GOLGB1,
GPR107, GPX3, GRIK1, GTF2H3, GTSE1, GYG1, H4C1, HAS1, HDC, HEMK1, HFE, HIGD1B, HLF, HNF4G, HNRNPAB, HSD17B11, ICA1, IGF1R, IGHM, INF2, ITGA4, ITPR1, JPT2, JUN, KAT7,
KCNJ1, KIF15, KIF2C, KIF5C, LAP3, LDB3, LOXL1, MAIP1, MNAT1, MPIG6B, MTMR2, MVB12B, NAXD, NOTCH1, NPC1, NR3C1, PAX4, PCDH7, PHKB, PKP3, PLCE1, PNP, POLD4, POLE2, PPARG,
PRKAG2, PROS1, PRY, PTK2B, PWP1, RAB15, RAD50, RBM15B, REG1CP, RGS2, RPA2, RSU1, S100A13, SDHAF3, SLC27A3, SNCA, SORBS3, SPACA9, TAF1A, TANK, TFDP1, TJAP1, TKFC, TRAPPC3, UBE2C,
UBQLN2, UNC93B1, VAV3, VWA7, WASHC3, YJU2

Down-regulated or lower (160):
NAV2 COPB2 COX5B DCLK2 AURKA ZNF287 FLJ11292 OR7A5 FXYD7 CCDC33 DSCC1 AMH AGK TRIM2 ATF5 DCP1A PGGT1B IKBKB CPNE6 KYAT3 IDH1 HLA-DMA IFFO1 EIF2B1 CYP2C9
NRP1 ACRV1 BCL6 APRT LAMP5 LDAH H2AC6 CLDN11 GAS7 OLFML2B CETP DDAH1 H2AC4 CSGALNACT2 ALAD ZMYM2 CFLAR BCL2 ATG4B FGFR2 BMP1 SHLD2 STAP2 BLOC1S1 ANXA2
CHRNA4 CCDC40 ADRB1 GRAMD4 CPOX NRAS APOA1 CADM3 YTHDF1 DTNA ASAP3 CYP1A1 CSRNP2 PAFAH1B3 HAND2 AMD1 TRIB1 TMEM267 ADAM3A FUT9 ANKLE2 ATP6V1A COX6A1 CDK7 C8orf44
DPP6 CACNG2 ACOX1 CASK CD27 PLPP1 HMGCS1 GPX7 TASP1 FOLH1 ADGRE3 GABPB1 EFHC1 BLNK ARL1 ANO10 PTPRC RETREG1 CCNK BCL2L1 CNOT4 UBE2L6 ANKHD1 CTSE LPGAT1
FKBP1A NRXN2 HBB CHST3 CABIN1 YKT6 GUCY1A2 ATP5MJ ALG6 ARL6IP4 ANAPC5 LPCAT4 ADRB2 ID4 KLHL23 RAB5IF ACSBG1 COASY ACTR5 AGGF1 ELP5 LINC01565 EED KIAA0509 ARMC7
PSD4 NPY PEX11A PAFAH1B1 BZW1 GPRC5B F2R ADAM5 ATP6V1D FLAD1 C2 CACNG1 IKBKE KLHL22 ABHD2 AGER FPGT FLNB ALX4 ADCK2 PTK2 ACTA1 HESX1 CMA1 ARHGAP33
CYLD AP2B1 ART3 MAPKAPK2 SYNRG COPE IER3IP1 PAICS HSPG2 GNAL
